Organism: Homo sapiens
Source: Enrichr library LINCS L1000 Chem Pert Consensus Sigs
Set type: genes differentially expressed after treatment with a drug or compound
Resource: https://maayanlab.cloud/sigcom-lincs/#/Download

Up-regulated or higher (248):
FCN1, MAFF, G0S2, ARC, IL1B, GPRC5A, AVPI1, NEDD9, UGDH, CEBPB, JUNB, TNFAIP3, PDLIM5, THBS1, SNRK, B3GNT2, F2RL1, FKBP11, JAG1, CAVIN3, CLDN10, NRBF2, AQP3, ANXA5, FGFBP1,
NR4A2, SLC25A37, PRNP, MOAP1, SIK1, STC1, KCNK1, LMCD1, DUSP6, PLAUR, EGR1, INPP5F, ZFP36L1, SFN, S100P, BMP2, MEF2A, MARCKS, PROM1, MAFG, SPRY4, SYT1, DUSP7, LDLR, KCTD5,
SERTAD2, DKK1, HERPUD1, INHBA, EPHA2, HMOX1, SORBS1, CRYBG1, INAVA, TNFAIP2, NFKBIE, GATA6, IFI27, UPP1, CDC42EP3, CHST15, GADD45B, EMP1, ACSL3, CXCL8, KLF10, NUP58, DUSP5, CHD1, IER5,
LRRC15, HECA, KRT5, EHD4, MICAL2, STEAP1, CD93, SH2B3, GLRX, PHLDA2, TMEM158, CCN2, PLIN2, GEM, NAMPT, KRT6A, EIF1AX, DYRK3, KLHL21, HMGCS1, OAT, SERINC5, TSC22D2, DDX10, CAPRIN2,
DEGS1, CCL20, AHSP, IER2, GRPEL1, IL1RN, SATB2, TOP1, NOP2, SFRP1, S100A2, LCN2, FOSL2, SERPINB2, TNFAIP6, CRISPLD2, MYC, PHLDA1, FHL2, DNAJC6, BAG3, ERG, PI3, C1QTNF3, PNP,
WWTR1, CCN1, TRIB2, HSPA6, THBD, EGR3, TRIB1, HBEGF, JMJD1C, EGR2, COL11A1, NR4A1, COMP, FOXJ3, PPP1R15A, LAMC2, VPS37B, CARD10, JMJD6, PTPRE, BCL2L1, EDN1, RRS1, RELB, TIGAR,
BBOX1, TIAM1, PDZK1IP1, LIF, PDGFA, YRDC, HSPH1, R3HDM4, PLEKHM1, UCHL3, MKNK2, DLC1, GPM6B, CD200, CDK17, TM4SF1, IER3, HBD, FGFR3, RNF6, PLXNC1, RRP12, FABP7, GDF15, SLC6A14,
PTX3, SLC39A14, IL1A, CD55, TBPL1, MEIS2, AKIRIN1, MSMO1, PRDX2, SNCA, DNAJB12, CHIC2, RGS2, LEF1, MAST4, PELI1, DDIT4, ISG20, MCL1, EFNB2, DDIT3, OSBPL10, BCL10, COL5A2, LTF,
DDX21, ICAM2, SLC25A32, ADGRL2, TNFRSF12A, PLK2, RORA, SAMD4A, SMOX, LGALS3, SLC20A1, PAWR, CYP51A1, ELK3, TUFT1, TUBB2A, CDKN1A, EDNRB, IFRD1, TGFBI, QPCT, GNAI1, PLAU, CHSY1, TGFA,
FOSL1, DNAJB9, DNAJB1, ISCA1, ADM, FGF13, TNFRSF10B, ALDH1A3, MAP2K3, PTGS2, GCH1, TACSTD2, VCAM1, SLC7A1, EIF2AK3, FOS, PLN, PLAT, NDEL1, HSPA1A, MAFB, FOXO3, SYNJ2

Down-regulated or lower (244):
ABCA3, ACSM3, ACTA2, ACTR1B, ADAM28, ADAMDEC1, ADD3, ADK, AGPAT1, ALCAM, ALDH1A1, ANP32A, ANXA6, APMAP, APOBEC3G, APOE, ARNT2, ASCL1, ASPM, B4GAT1, BCKDHA, BEX1, BIRC5, BRD3OS, BUB1,
BUB1B, C1QA, C1QB, C1R, C2, CBS, CBX5, CCL19, CCNA2, CCNB1, CCNB2, CCR5, CD69, CDC20, CDC25B, CDCA8, CDH17, CDKN2C, CDKN3, CENPE, CENPF, CFD, CFH, CGA, CLEC2B,
CLIC2, CLU, COA1, COG4, COL1A1, COL1A2, COL6A3, COMT, COQ3, CP, CPS1, CTSC, CXCL13, CXCL14, CXCL9, CYP4B1, DBI, DDHD2, DECR1, DGLUCY, DNM1, DPY19L1, ECI2, EFEMP1, EFHD1,
EMP3, ENPP4, ERCC5, ESPL1, ESYT1, ETFB, FADD, FAH, FAM114A1, FBN1, FCGBP, FKBP9, FOXM1, G6PD, GALNT10, GALNT12, GALNT7, GBE1, GBP1, GBP2, GGA2, GLB1, GPNMB, GRIK2, GSDMB,
GSE1, GSTK1, GSTM3, HAUS4, HBB, HLA-DMB, HLTF, HMGB3, HMGCL, HMGN3, HMMR, HSBP1, HSDL2, HSPB1, HUWE1, ICMT, IGFBP2, IGFBP4, IGFBP5, ISYNA1, KDM1A, KIF20A, KIF4A, KIFC1, LAPTM4B,
LEPR, LGR5, LIG1, LMNB1, LRBA, LUM, MAGEA6, MAGED2, MAP2K6, MAP3K5, MARCO, MDK, MED1, MGP, MGST3, MPC2, MRTFB, MS4A4A, MVP, MXRA5, MYBL1, MYCBP, NAV2, NCAPD2, NDC80,
NDUFB2, NDUFB5, NDUFS4, NIPSNAP2, NR1H3, NTRK2, NTS, NUCKS1, NUDCD3, NUPR1, OLFM1, PAFAH1B1, PARL, PBX1, PBX3, PCBP4, PCK2, PCOLCE, PFDN5, PHF10, PHKA1, PHYH, PIP4K2B, PITX1, PLAAT4,
PLAC8, PLK1, PLP2, PLTP, PPA2, PPP2R5A, PRAME, PROS1, PRSS21, PSMA2, PSMB3, PSMD3, PSRC1, PTCH1, PTPRC, PTPRF, PTTG1, RAB13, REPIN1, RHOBTB3, RNASE1, RNASE6, RPA2, S100A4, SAMSN1,
SCARB2, SCP2, SDC2, SEC24C, SELENOP, SH3BGRL, SLC25A1, SLC25A24, SLC2A10, SLC35A1, SNX13, SPAG5, SPAG7, STAP1, STAT6, STEAP3, STMN1, TBCB, TCIRG1, TFF1, THYN1, TIMP2, TMSB15A, TMT1A, TNC,
TNFSF10, TNNT1, TOP2A, TP53I3, TPX2, TRMT5, TSC2, TSPAN3, TYMS, UCP2, UFSP2, UNC13B, VBP1, VOPP1, VSIG4, WNT5A, ZBED5, ZIC1, ZMYM3

Gene list: BAY-11-7085
